Tert Han Chinese Population GSE63863 1
Homo sapiens, Enrichr library RNAseq Automatic GEO Signatures Human

Study: GSE63863
Set type: genes differentially expressed between conditions of a GEO RNA-seq study

Up-regulated or higher (250):
ABCF2, ACACA, ACBD6, ACLY, ACSL4, ACTL6A, AL589743.1, ANKS6, ANLN, ANXA2, APLN, ARHGAP11A, ARHGAP39, ARHGEF39, ASPM, ATAD2, ATP1B1, ATP6AP1, ATP6V1C1, BLOC1S3, BMS1P8, BOP1, BUB1, BUB1B, C5orf34,
C8orf33, CACYBP, CCNA2, CCNB1, CCNB2, CCNE1, CCNE2, CCT3, CCT6A, CD34, CDC25C, CDC6, CDCA2, CDCA5, CDKN3, CENPA, CENPE, CENPF, CENPI, CENPL, CEP55, CFL1, CHD1L, CKAP2L, CKAP4,
CNIH4, CNOT11, CSE1L, CTTN, DCAF13, DDX10, DEPDC1B, DIAPH3, DIPK2B, DLGAP5, DNAJC6, DSCC1, DTL, DUSP12, E2F8, ECT2, EDC3, EME1, ENAH, ENTREP3, EPRS1, ESM1, EXO1, EZH2, FANCD2,
FANCI, FBXO43, FEN1, FKBP9, FLVCR1, FOXK2, FOXM1, GABRD, GARS1, GBA1, GINS1, GJA1, GMNN, GMPS, GNPAT, GOLGA2P7, GPATCH4, GPC3, GTF2IRD1, GTPBP4, GTSE1, H2AX, HDAC11, HEATR1, HILPDA,
HJURP, HMGA1, HMMR, HSP90AB1, HSPB1, IARS1, ILF2, INTS7, INTS8, IQGAP3, JPT1, KIF18A, KIF18B, KIF20A, KIF23, KIF4A, KIFC1, KLC2, KNSTRN, KPNA2, LAMC1, LBR, LIN9, LPL, LRRC1,
LRRC59, LYPD1, MAPT, MCM2, MCM4, MCM6, MDK, MELK, MFAP1, MID1IP1, MKI67, MORC2, MPZL1, MSH2, MSI1, MSTO1, MTBP, MTHFD1L, N4BP3, NCAPG, NCAPH, NEIL3, NEK2, NIFK, NMB,
NPM1, NSD2, NUDT17, NUF2, NUSAP1, NVL, OIP5, OLA1, OPN3, PARP1, PDGFRL, PEA15, PIF1, PIGC, PIGU, PKN3, PLCB1, PLOD3, PLVAP, POU2AF3, PPME1, PRC1, PRCC, PRKDC, PRMT3,
PRR7, PSME3, PTTG1, PYCR2, RABIF, RACGAP1, RAD18, RAD21, RAD51, RAD54B, RBM34, RFC4, RNF187, ROBO1, RPAP1, RRM2, RRP15, RRS1, RUSC1, SACK1H, SAE1, SCAMP3, SCRIB, SEPTIN8, SF3B4,
SGO1, SGO2, SHC1, SKA3, SLC26A6, SLC4A2, SNRPD1, SNRPE, SPATS2, SPC24, SPDL1, SPP1, SQLE, SRXN1, STIP1, STXBP6, TAF6, TBC1D16, TBCE, TCF19, TDRKH, TEAD2, TICRR, TIPRL, TKT,
TMED3, TMEM184B, TMEM9, TMEM98, TNFRSF12A, TONSL, TOP2A, TOP6BL, TPGS2, TPX2, TRAIP, TRIM11, TRIP13, TRMT6, TROAP, TTK, TXNRD1, UBE2C, UBE2T, UCK2, UXS1, YWHAZ, ZIC2, ZNF692, ZWILCH

Down-regulated or lower (250):
USPL1, RP3-342P20.2, AGL, SRD5A2, ACADL, SHMT1, PZP2P, MTARC2, KIF19, VIPR1, SMAD6, ST3GAL6, CPED1, NCKAP5, STAB2, ADORA2BP1, FBP1, PDE7B, CXCL14, NDST3, PRKAG2, SLITRK6, LPA, FAHD2A, NXF3,
CTNNA3, ADRA1A, LCAT, ALDH8A1, PTH1R, SEC14L2, LILRB5, ABHD18, GYS2, MBL1P, TMEM25, SNED1, ACSM3, BMPER, LIFR, C14orf180, INPP5B, MMAA, HHIP, CDHR1, NAT1, CLEC4G, CBFA2T3, PLGLA, LRRC4,
CFP, UROC1, ANKRD24, CD244, TENM1, HAAO, ZFP1, SYT9, ZNF788P, C1RL, ATOH8, AVPR1A, F8, KMO, DNAJC25, NMRK1, DBT, ZGPAT, AC010980.2, ALDH6A1, TAPT1, SMOC1, PBLD, CLTRN, CYB5D1,
GPM6A, CCBE1, MOGAT2, RBP5, ADAMTS13, FOLH1B, PLAC8, CRHBP, FAM149A, DLGAP2, SLC19A3, AMHR2, LYVE1, FYB2, TPPP2, ECM1, PCK1, SLC6A13, LIPG, GDF2, SLCO1B3, APOF, SIGLEC11, CD1D, TBXA2R,
MRC1, N4BP2L1, C8B, FREM2, LHX2, TIAM1, NR3C2, HAO2, TUBE1, C3P1, C3orf85, CD160, ETFDH, ETFRF1, KCND3, PLPP3, DHRS1, CYP1A2, COLEC10, AADAT, TMEM220, SIGLEC16, SPTBN2, ADGRE1, CPEB3,
HAMP, SYNE1, ACACB, PHYHD1, SKAP1, SMUG1P1, MTHFD1, TXK, CROCC2, EDNRB, COL25A1, SERPING1, PVALB, ITLN1, CHRM2, SRD5A1, CYP4V2, CETP, KLRF1, ANKRD55, LARP1B, GBP7, SS18L1, C1R, CD5L,
RPS6KA6, MAF, RP4-583P15.15, GLS2, FOLH1, CTC-281F24.3, AGXT2, MARCO, P2RY13, PNPLA7, EHD3, ADRA2B, FCN2, CFAP57, BMP10, DHODH, ALPL, NT5DC1, ADGRA3, GALNT14, IDO2, NDRG2, ESR1, MRO, FAT4,
DAB1, CYP2B6, GHR, SPSB4, KDM8, ADCY1, DNASE1L3, TIMD4, BCKDHB, ANXA10, NPY1R, KAZN, CCL23, ABAT, AZGP1, TTC36, SORL1, ACKR5, SCP2, NAAA, DBH, ECHDC2, GNMT, ATP11C, CCL14,
AZGP1P1, DLEC1, EXPH5, PDE2A, DPF3, GIPC2, TMEM131L, LRAT, CLEC1B, CYP8B1, OR10J6P, DRD1, RGPD3, MFAP3L, BBOX1, SLC22A1, KLKB1, CCDC152, CLEC4M, CYP39A1, ASPA, MTND5P1, FCN3, NAT2, DACH1,
RP5-875O13.7, MAN1C1, CNTN3, GRAMD1C, SLC35D1, ASPDH, MFSD2A, GLYAT, INS-IGF2, OIT3, PDK4, ATP10B, GNAO1, LPAL2, DIRAS3, KBTBD11, AKR1D1, IL33, PFKFB1, GBA3, TMEM26, PITPNM3, TPRG1, GNE, CYP26A1
